Organism: Homo sapiens
Source: Enrichr library LINCS L1000 CRISPR KO Consensus Sigs
Set type: genes differentially expressed after knockdown, knockout, mutation or overexpression of the named gene
Resource: https://maayanlab.cloud/sigcom-lincs/#/Download

Up-regulated or higher (242):
SCD5, TCL1A, TSPAN6, KLHDC8A, ASH2L, BCL11A, RSL24D1, DCUN1D4, SULT1B1, NREP, HMGB2, CXCL14, ERLIN2, NDUFB5, ITGAE, HK2, HSD11B2, CD1E, HLA-DOB, RNF138, SCGB1A1, KCTD12, TCTN2, SLC5A6, SCD,
MRPL39, DMAC2L, ASNSD1, PRDX2, RIDA, P3H2, KRT1, TMEM231, AHCYL2, MDFIC, MSMO1, PPA1, NETO2, FCRL2, HILPDA, SLC4A4, CAPZA2, CKS2, ADK, POSTN, NEK3, TFPI, SPRR1B, IFT46, IFT57,
TRAPPC2L, SELENBP1, RPS5, RPS4Y1, CDC42, DRC9, SATB2, TMEM45A, TMSB15A, SNRPG, RCN2, LSM5, SINHCAF, NUDT21, CCR2, RBM3, COX16, MRPS33, ARL3, PRDX3, SMYD2, HMGN4, NEK2, MUC2, ESD,
SEPHS1, CCNB1IP1, FRZB, NHEJ1, MBOAT2, RMND1, POLE3, PRDX4, KRCC1, ID3, PTPRO, ADH1B, BBOX1, TMEM168, DMBT1, ABHD10, CCDC81, ACADM, CES2, PNO1, RPA3, PSMA6, SELENOW, CSTA, CREBL2,
MYL12B, PSMD10, WFDC2, PRKACB, FABP7, NUSAP1, PLA2G2A, NT5DC2, SOX11, YWHAE, SPINT2, CXADR, INSIG1, MNAT1, NQO1, LAMTOR5, HEBP1, ADI1, ANG, TUBA1A, DCLK1, PRKAR2B, BEX1, DSTN, LXN,
HLA-DQA1, AIDA, DYRK4, PLPBP, CD52, CALML3, MOCS2, SLC1A1, COMMD10, GEMIN2, BARD1, PRPS1, ECHDC1, SFTPD, OIP5, HSBP1, LYRM1, MAP2K5, CHI3L1, MT1E, SKP1, PBK, GINS2, NEBL, RFC3,
AK4, NRGN, SLC35A5, DPH5, CLCA4, CLCA1, CIB1, VBP1, CTNNAL1, NDRG2, PCK1, RXYLT1, BET1, LPL, CYB5A, NEDD9, GPRC5A, SPA17, FGGY, SERPINB3, GSTO1, CPA3, SUCLG2, EFEMP1, RNF14,
SLC2A3, MAT2B, S100A7, SPINK5, EPCAM, RUBCNL, CA14, PDSS1, NOX1, CETN2, NDN, CHP1, EAPP, CRLF1, S100A10, CYB5B, PLK1, CLC, PLAC8, TMEM14B, OPHN1, FAR2, RBP1, MAD2L1, DAXX,
DCXR, APOO, CA4, POLE2, RBP4, PECR, CEMIP, ACAA2, ACAT2, GINS1, NDFIP1, CD9, TSPAN1, FCGBP, SLC16A1, MMP12, RETREG1, NME5, LSM1, TPM4, VAV3, DOK5, ANOS1, QRSL1, CA2,
DHDDS, FCER1A, GTPBP8, DNASE1L3, CDH1, FZD4, PON3, SPTSSA, SLC17A3, RMI1, ZNF552, FZD6, PLGRKT, SRI, ANKRD46, SSR3, TM4SF1

Down-regulated or lower (245):
BID, HSPA1A, INPPL1, SSH1, ZW10, CCL5, SMAD1, KYNU, BRD4, COL6A2, RASGRP3, KDM2A, SGCE, DST, PFN2, KRT23, AKR1C2, IGHMBP2, HLA-B, DDR2, GPM6B, FHL2, ACTN4, TBX3, AKR1C1,
IER5, SNX11, MAGEA12, SCGB2A1, IGF2R, CXCL10, ISG15, ACADVL, SMAD3, PFKFB3, LAMP5, LY6E, ABCB1, AHR, TNFAIP2, ALDH1A3, SLC20A1, SRPX, DNAJB6, TGFB1, RHOBTB3, CTSA, CEBPB, TRIB3, CRISPLD2,
CCL4, ATXN1, VNN1, APOD, IGF2BP3, BIRC2, ZBTB38, ABCC3, SPINK1, CD8A, QPRT, PLEKHA5, G0S2, SMTN, OAS3, ZMYND8, ACTN1, MAGEA6, SRC, PRAME, DLK1, SYT1, HSPG2, TNFRSF10B, C3,
PDLIM4, NCOR2, MMP7, SLC75A1, CDK17, SYNE1, CADM1, RIPK2, PPP1R13B, COL15A1, TRPM4, IRF1, DUSP7, TGFBR3, AMIGO2, AGR2, RTN2, CFB, S100P, WWC3, AP2A2, TAOK3, NBPF10, HIP1R, IFI44L,
MFAP3L, SQSTM1, CTSZ, SEPHS2, ATP2A2, TPBG, ANO1, SYNM, CTDSPL, PDGFD, INPP4B, PAM, PNISR, KRT17, PLXNB2, DKK1, SIRT3, LTBR, LAMB3, ADAR, PLXNA1, LCN2, GNA11, KLRK1, MERTK,
GALNT14, ZBTB35, CUX1, TASOR2, COL5A2, SNAI2, JMJD1C, CHGB, TLE4, VPS37B, FAM50A, CILP, OLFML2A, LEF1, NFKBIE, COL16A1, KLF10, MSX1, LAMB1, KDM5A, RUNX3, APOL1, COL5A1, TNS3, HMOX1,
CLIP2, MX1, UBR4, COL4A2, HECTD4, SCUBE2, MARCKS, NDUFS8, CYBA, CXCL8, NDUFV1, B4GALT5, HMGCS2, ATF4, TXNRD1, PLOD3, PTCH1, MPRIP, PRRC2C, TNFRSF21, SDC3, CXCL5, KLK10, UBE3B, NRCAM,
ABCC10, NXN, PLAU, SCAND1, PLIN2, PLAT, OASL, PMEPA1, CHD4, AKR1B1, IRF7, PROM1, PLPP2, JUNB, QPCT, PDE10A, CLGN, EGR1, MXRA5, P4HA2, PPIF, PLXNC1, DYNC1H1, SPATA20, SLC7A5,
AKR1C3, NKG7, LGALS3BP, SMAD7, ITM2A, CERK, PIK3R1, CP, CLEC2B, MAGEA3, COL6A3, EMILIN1, MYRF, OAS1, ARHGEF40, ZNF281, TLE1, PDGFC, SCGB1D2, ZCCHC8, GZMH, ABHD4, DAAM2, OLFML2B, RGS16,
STK26, EDNRA, RRBP1, EHD3, IFI6, JMJD6, LAMP1, BIRC3, MACF1, AKR1B10, JAK1, KLK11, MGLL, ZEB2, PEG10, ECM1, TNFAIP3, MAPKAPK5, DNAJA1, CX3CR1

Set: BIRC7
